Gene set: FOSL2
Species: Homo sapiens
Database: Harmonizome dataset CM4AI KOLF21J CRISPRi Gene Perturbation Atlas
Description: FOS-like antigen 2. The Fos gene family consists of 4 members: FOS, FOSB, FOSL1, and FOSL2. These genes encode leucine zipper proteins that can dimerize with proteins of the JUN family, thereby forming the transcription factor complex AP-1. As such, the FOS proteins have been implicated as regulators of cell proliferation, differentiation, and transformation. [provided by RefSeq, Jul 2014] (NCBI Entrez Gene Database, 2355)
Set type: gene perturbation
Association: gene-gene perturbation associations by differential expression of gene A following perturbation of gene B
Measurement: gene expression by RNA-seq

Increased expression (244):
USH1G, PCDHB7, PGBDF, TBX15, TNFSF15, C8orf48, PDZD9, LRRC56, UCP3, FOXR1, PAX5, PCDHB6, OR2A42, MUC6, SRL, UPK3A, SOX1, NYAP2, COLEC10, SCG2, IGFL3, CD19, TMEM176B, ADRB2, CIITA,
C19orf67, C19orf38, GSTT2, KCNU1, EVPL, PRDM8, STEAP4, SLC10A4, STAP1, PRSS22, HRG, RBP4, ETV2, TMC8, RASSF6, TRIM77, NRROS, POSTN, NOTUM, C3orf22, C8orf74, LGI1, LRRC61, BHMT2, ATOH1,
CD22, FAM90A12, PTH1R, OTOF, BGN, YPEL4, ROPN1L, AVPR1B, AANAT, ALX1, CXCL13, FMO3, ELFN2, GOLGA6L7, PHF24, CIROZ, SYT15B, H4C12, RHEX, SMIM31, ATP5MGL, CCDC198, DEPP1, NIBAN3, VSIR,
FMO2, RSPH4A, TMPRSS5, TLR7, C1orf162, NPIPB9, ULBP1, CALCA, DAO, VSX2, TRIM60, DMP1, SLC35D3, GLP2R, SAMD15, PLEK2, PAPOLB, TREX2, SAG, TTR, ZNF705B, ZNF705D, HTR3E, UBE2QL1, SHC4,
FRK, RAB44, CD3D, MAGEA2B, WFDC8, NPFFR1, CD52, ALDH3B2, POU2AF1, DRD4, OR2F1, NRIP2, CYP26B1, GPR150, CYP2A6, DNAJB13, EDN1, LRRIQ3, KLHL1, THTPA, DPRX, CLRN2, CTAGE9, ZNF789, SPATA9,
TF, PDCD1LG2, NMBR, IGIP, ERVV-1, RIN1, ZNF831, MB, GOLGA8M, CCDC177, NLRP14, MOBP, CDH22, AGAP2, PLA2G12B, NT5C1A, TMEM31, GPR62, HSD11B1, RGS4, MOS, CDH26, PHOX2A, PCDHGB2, TGM4,
NCR3LG1, NGFR, METTL24, BIN2, TICAM1, LAMP3, ITPKA, CYP2C19, ZNF534, CYP4Z1, XCR1, IFITM10, FADS6, NKPD1, TMEM213, ASCL3, IRX4, APOA5, APOB, RDH16, MORC1, TCN1, LANCL3, CAV2, ANKDD1B,
NPTXR, RYK, SEC61A2, TMEM163, PAQR6, HPS5, RNF180, UBAP2, SYVN1, OSBP2, NAGLU, PTPN18, POLG2, EFS, SYT17, MPZL1, ERCC6, CERS3, YAP1, PPT1, CDK10, AIP, BARX1, DYNC1LI1, CDH1,
FAM181B, PHACTR4, MOB4, PIWIL4, PLCL2, SEMA3D, AGA-DT, TTLL10, GPR75, SMPDL3B, WHR1, MRPL47, ENPP5, LAMC2, LCP1, ENTREP3, BRMS1, CREB3L4, PXMP2, GPRIN2, KCNK1, MPRIP, TMEM120A, SARAF, ARL17A,
KCTD13, CDC25B, GMPS, PRRT1, GSK3A, PDIA6, PPM1K, SPOP, TPST2, MRPL33, PLAAT5, KIDINS220, DYRK1B, NELFB, FOXO4, PNMA1, TTF1, SIMC1, CYSTM1

Decreased expression (107):
OPN1SW, PKP3, ZNF628, KCNQ4, SCN4B, SYNPO, CMTM1, HEATR9, GIP, BFSP2, FGF20, PDCD1, LPAR5, CYP2E1, NLRP7, TRAM1L1, CSMD3, GFAP, PSD4, IL17C, INHBE, ZNF285, MTMR11, GDPD3, B4GALNT1,
KCND1, PDF, PCDHAC1, ZNF524, TMEM272, IAPP, CFAP61, TNFRSF18, GOLGA6C, HPD, CRHR2, TNFSF13B, RFTN2, DHX8, MARCKS, METTL22, ACTR10, BAALC, TOP6BL, RNF32, CCDC28A, DENND2B, APBA1, XPO1, ZNF169,
PLK3, KLHL11, PLAAT3, DSCAML1, STAG3, ZNF233, MRPS31, CCDC196, FRA10AC1, GHITM, PTPDC1, FKRP, CDIPT, PCYOX1L, DPAGT1, GOLGA5, TJAP1, MSANTD4, BIRC6, SLC4A9, SLIT3, ZNF74, C3orf70, GALNT2, TSR3,
C6orf136, DDX3X, NR3C1, SIAE, GTF2IRD2B, TLE2, NPIPB11, MYB, PDPK1, CRISPLD1, TMEM216, NCOA5, MISO1, WHAMM, VILL, LAMA2, CBY1, MAML3, GRM8, CEP78, KBTBD4, SH2D5, FAM151B, TVP23B, STK40,
CERS2, KCTD12, METTL16, STK38, RPL19, NXT1, PDLIM1
